Organism: Homo sapiens
Source: Enrichr library LINCS L1000 Chem Pert Consensus Sigs
Set type: genes differentially expressed after treatment with a drug or compound
Resource: https://maayanlab.cloud/sigcom-lincs/#/Download

Up-regulated or higher (243):
ABCA8, ABCC5, ABHD3, ABHD4, ADA2, ADM, AHCYL2, AKAP8, AKAP9, AKR1B10, AKR1C1, AKR1C2, AKR1C3, ANKRD10, ANKRD12, ANPEP, ANXA2, AQP3, ARC, ARHGAP17, ARID4B, ATF3, AZU1, BAG3, BASP1,
BLVRB, BRD2, BTG1, C1QA, C1QB, CA2, CACYBP, CAPN2, CASP3, CAV2, CBR3, CD38, CD55, CD99, CDC25A, CDKN1A, CDKN2AIP, CDO1, CHAC1, CHORDC1, CITED2, CKS2, CLC, CLU, CNOT4,
COL6A2, CPM, CREB3L2, CTH, CTSL, CXCL13, DCN, DDIT3, DDIT4, DEFA4, DEFB1, DENND1B, DLX2, DNAJA1, DNAJB1, DNAJB4, DNAJB9, DNAJC6, DNASE1L3, DNTTIP2, DSG3, DUSP5, EFHD1, EIF1, ELANE,
EMP1, FKBP11, FNDC3A, FOS, FOSB, FOSL1, FOXO4, FTH1, FTL, FZD10, GABARAPL1, GADD45A, GADD45B, GCLM, GNAS, GULP1, HACD2, HAUS3, HBB, HBD, HBP1, HECA, HERPUD1, HIC2, HLA-DQA1,
HMGN5, HMOX1, HPSE, HSD17B6, HSP90AA1, HSP90AB1, HSP90B1, HSPA13, HSPA1A, HSPA4L, HSPA5, HSPA6, HSPA8, HSPA9, HSPB8, HSPD1, HSPE1, HSPH1, HTATIP2, ID3, IER5, IFI30, IFRD1, INHBE, IRS2,
JCHAIN, JMJD6, JUNB, KCTD5, KDM7A, KIF14, KLF10, KLF4, KLHL21, KLK10, KRT6A, LARP4, LEF1, LGALS3, LTF, LYPD3, MAFB, MAP1LC3B, MDFIC, ME1, MED13, MED17, MICB, MLLT11, MOSPD1,
MPP1, MRPL18, MS4A3, MSX1, MT1M, NAA16, NAMPT, NAV3, NELL2, NID1, NID2, NR4A2, NUP153, NUP58, NXF1, ODC1, OLFML3, OPN3, OSER1, PBX3, PCF11, PDGFRA, PGD, PLIN2, PMAIP1,
PPM1D, PPP1R15A, PPP2R1B, PRDX1, PRG2, PRP4K, PRTN3, PSMD14, PTP4A1, PTPRE, RAB8A, RAD23B, RBBP6, RBM15, RHOBTB3, RMND5A, RNF6, RSRC2, RSRP1, S100A10, S100A8, S100A9, S100P, SERPING1, SERPINH1,
SGK1, SHROOM2, SIK1, SIRT1, SLC16A1, SLC20A1, SLC30A1, SLC3A2, SLC7A11, SMIM7, SOWAHC, SPAG9, SQSTM1, SRGN, STAM, STIP1, TALDO1, TARP, TCP1, TDO2, TENT5A, TMEM176B, TMEM255A, TMSB15A, TRA2B,
TSPAN7, TUT7, TXN, TXNL4B, TXNRD1, UBB, UBE2A, UGDH, UPF3B, WASL, XBP1, YES1, ZBTB11, ZC3HAV1, ZCCHC8, ZEB1, ZFP36, ZG16

Down-regulated or lower (246):
ABHD11, ABLIM1, ACKR3, ACP6, ADD3, ADRB2, AGBL5, AHCY, AHNAK2, AK4, AKAP1, AKAP12, AKR7A2, ALCAM, ALOX5, AMDHD2, ANXA3, AP1G2, AP1S1, APLP1, APOLD1, AREG, ARHGAP26, ARHGAP29, ARL3,
ASCL1, ASPH, ATOX1, ATP5F1D, ATP6V1D, B4GALT6, B4GAT1, BCL2A1, BCR, BHLHE40, BHLHE41, BIRC2, BIRC3, BNIP3L, BRD3OS, BTBD3, C2CD5, CA9, CBY1, CCDC85B, CCKBR, CCL20, CCN3, CD79B, CDC42EP3,
CDK18, CLDN1, CLDN3, CLMN, CRIP2, CSTA, CTNNB1, CTSC, CXADR, CYFIP2, DAPK1, DCK, DDB2, DEAF1, DES, DGKZ, DGLUCY, DKK3, DNM3, DPYSL2, DUSP4, DYRK4, EFHC1, EHF, ELF3,
ENO2, ENPP4, ENSA, EREG, F5, FAM107A, FAM13A, FAM162A, FBN2, FBXO11, FDXR, FHL1, FST, GALNT11, GALNT6, GINS1, GMDS, GPC4, GUCY1A1, HCFC1R1, HILPDA, HLF, HMG20B, HOPX, HPCAL1,
IER3, IFI44, IFIT1, IGFBP3, IKBKE, IL1A, IL1B, IL1RN, IMP3, INHBA, ISG15, ITGA3, KCNJ15, KCNJ16, KRT7, LAMP5, LGALS1, LGALS3BP, LGR5, LIG1, LMO3, LOXL1, LPXN, LRIG1, LSP1,
LTBP1, MAGEA3, MAGEF1, MANBA, MARCKSL1, MCAM, MLPH, MMD, MREG, MRPL12, MRTFB, MUC5AC, MX1, MX2, MXRA7, MYBPC1, MYRF, NAV2, NBN, NEBL, NFIB, NFKBIA, NIPSNAP2, NME7, NPDC1,
NPIPB3, NPY, NR2F1, NREP, NTM, NUDT6, NUP85, OAS1, OLFM4, OPHN1, OXLD1, PALLD, PCLO, PCP4, PCYOX1L, PDE8B, PEBP1, PEG10, PEX10, PFKL, PFKP, PIK3R1, PIP, PITPNC1, PLEKHB1,
PLGRKT, PLIN1, PLN, PNMA2, POGLUT1, PPARG, PRR7, PRSS23, PTGS2, PYGB, RAB40B, RAMP1, RELN, RGS13, RHBDF2, RIPK4, RLN2, RNF128, RPS6KA1, SCD5, SCG5, SDC2, SDC4, SEMA3A, SEPHS1,
SFRP1, SKAP2, SLC12A2, SMAD3, SOBP, SORL1, SOX4, SPAG16, SPARC, SPATA20, SPDEF, SPRY1, SRPX, STEAP1, STUB1, SULT1C2, SYNM, TBC1D16, TBCD, TESC, TFF1, TFF2, TGIF2, THBS1, TIMM9,
TJP3, TMEM223, TMEM63A, TMT1A, TNIK, TNS3, TOX, TPM2, TRABD, TSEN2, TUBA1A, TYRP1, UGT2B28, VSNL1, WFDC2, WWC1, XPNPEP1, ZMAT3, ZNF160, ZNF226, ZNF652

Gene set: GP-42
